Organism: Homo sapiens
Source: Harmonizome dataset PerturbAtlas Signatures of Differentially Expressed Genes for Gene Perturbations
Set type: gene perturbation
Association: gene-gene perturbation associations by differential expression of gene A following perturbation of gene B
Measurement: gene expression by RNA-seq

Increased expression (100):
WNT4, AQP3, MYOF, TNS3, SERPINB5, GPRC5A, PLEKHH2, FREM2, BEND4, TNFRSF21, BASP1, CRYBG1, CAPN2, LAMB3, CD44, ATOH8, AUTS2, KCNK17, EPHB3, SCARA3, LHFPL6, ARHGAP6, PLP2, DOCK10, SDC2,
AMOTL1, LAMB1, FLNA, TRNP1, ZNF532, CREB5, TEX15, THBS1, TGFB2, TBX2, TFPI2, EEPD1, ANXA2, EDN1, THRB, KRT9, HSPB8, LITAF, CNN2, SACK1G, CCNA2, TSPAN15, C2CD2, RASD1, P3H2,
KALRN, TPM4, FZD8, WWC3, MISP, KCNA4, FRMD3, SPART, PLEKHG4, MYL9, LBH, TMCO4, CACNA1D, SUSD5, SLC27A2, TMEFF2, B4GALNT3, PRKCA, COL2A1, PALLD, ALOXE3, EPHX1, CACNG4, RAB7B, DNMBP,
SEL1L3, POGLUT3, ZYX, PTPN14, SIPA1L2, DAPK2, CDC50B, WTIP, ZNF853, SNAI1, KIRREL1, KPNA7, MYCN, LAD1, SHC4, EEIG1, BMP2, ADGRF4, LUM, SLC41A2, LRCH4, CERK, MSRB3, ACTG1, FUT4

Decreased expression (100):
CHRNB2, CHGB, CPLX2, NEFH, XKR7, UNC79, VSTM2A, SCGN, CELF4, SEZ6, DNER, TMEM198, RAB3C, AP3B2, SGCG, SNAP25, CYP4F8, PHYHIPL, SYT4, SYP, SLC35F1, UNC80, SCAMP5, SYT14, BSN,
GPR158, GRIA2, MMP24, GDAP1, RAB39A, RUNX1, GNG4, ENPP4, CDK5R2, DDX3Y, KCNC1, KCNH6, RUNDC3A, HTR1A, GSTM4, STXBP5L, PTPRN2, EPHA3, SVOP, HRH3, SEPTIN9, GABBR2, LOC101928991, EIF1AY, GMDS,
TMEM145, MPZL2, PCLO, GOLGA7B, RHOU, HLA-DQB2, SLITRK1, AMER3, ANK1, KDM5D, SLC5A8, SYN1, CA12, USP9Y, CPLX1, SCRT1, DPYSL4, GRIN1, PTPRZ1, RORC, OTULINL, DLGAP3, ACTL6B, HCN3, SRRM4,
NRSN1, GSR, NMNAT2, CALCB, CEP15, SLFN11, SHC3, SLC39A6, TMEM121B, SLFN13, CNTNAP5, SLC68A1, DISP2, KCNC3, PSD, SYPL2, SBSPON, CPNE9, CKMT1B, RPS6KA2, INSM2, UNC13A, CACNA1B, VGF, PPM1E

Gene list: Perturb_78_KD_BAP18_SRP074464
KD perturbation targeting BAP18 in 22Rv1 cell line (Study accession: SRP074464) (PerturbAtlas)
